AA-47-BS40_1uM
Homo sapiens, Harmonizome dataset NIBR DRUG-seq U2OS MoA Box Gene Expression Profiles

Dose=1uM, Zardaverine, Phosphodiesterase IV Inhibitors;Phosphodiesterase III Inhibitors targeting PDE3A, PDE3B (Novartis, 5723)

Link: https://pubchem.ncbi.nlm.nih.gov/compound/5723
Set type: drug perturbation
Association: gene-drug perturbation associations by differential expression of gene following drug perturbation
Measurement: gene expression by RNA-seq

Increased expression (6):
- PPP1R14D (protein phosphatase 1 regulatory inhibitor subunit 14D)
- RHOG (ras homolog family member G)
- LBHD1 (LBH domain containing 1)
- LSM7 (LSM7 homolog, U6 small nuclear RNA and mRNA degradation associated)
- FGD1 (FYVE, RhoGEF and PH domain containing 1)
- MLF2 (myeloid leukemia factor 2)

Decreased expression (2):
RPS14, ABCD4
